Fluvoxamine (maleate)_COLO 205
Homo sapiens, Harmonizome dataset Tahoe Therapeutics Tahoe 100M Perturbation Atlas

Fluvoxamine (maleate) perturbation in COLO 205 cell line (Tahoe Therapeutics)

Set type: drug perturbation
Association: gene-drug perturbation associations by differential expression of gene following drug perturbation
Measurement: gene expression by RNA-seq

Increased expression (100):
LMO7 DNAJC15 FTH1 LRCH1 SPTBN1 LCN2 SMAD3 B2M MACC1 MYO1E AKAP13 EFNB2 B4GALT5 SLC12A2 CTNND1 SIPA1L2 CYP3A5 MYH9 YAP1 DST RUNX1 MACF1 DUSP16 ITGA6 SRRM2
KYNU PTBP3 ETV6 PPP1R15A DSPP C6orf132 ARGLU1 HIVEP2 PRSS22 ITGA2 PDZD8 RBM47 SFTPA2 TOX3 LUC7L3 LIMA1 MAP4K4 CXCL8 VEGFA MGAT5 MYO5B SHB MLPH SLK MAN1A1
ATP10B SERPINB1 FAT1 DIP2B XDH CLDN4 RFFL DIAPH1 TCF7L2 ZFP36L1 RNF43 MT2A SOX9 NPM1 CEMIP KIAA1217 CREB3L2 FZR1 CD58 SEMA3C HSP90AA1 SFPQ BCL2L1 TRIM2 RAPGEF2
HKDC1 ZFP36 EXT1 TNFAIP3 SRSF5 RPS12 UBE2H CTBP2 SPRED1 FNIP2 AFF1 GAREM1 LURAP1L MYL6 TPI1 EIF4G1 CCNL1 DPY19L1 ATF4 HNRNPA1 CDHR2 TMEM51 ARHGAP5 ESYT2 PCDH1

Decreased expression (100):
TPT1, LYZ, INTS6, N4BP2L2, XAF1, STAT1, PHF3, GAPDH, NPSR1, BTBD9, PLSCR2, PARP14, ANKRD10, GMDS, RIGI, EGR1, MUC20, DDX60, RSAD2, HLA-B, ZBTB20, EGLN3, RAB7A, VCL, SP100,
PLSCR1, TM4SF1, TSHZ2, NCKAP5, IFIT3, PABPC1, GOLGB1, ZCCHC7, HLA-E, AGAP1, CHST11, NR6A1, PIBF1, EPSTI1, SEC31A, SQSTM1, NUFIP2, POLR2A, MAML2, UFM1, NF1, STS, TNS4, PTMA, MBNL2,
LOC112694756, PATJ, NCOA7, PLA2G2A, TFRC, MORF4L2, TRIO, ZMYND8, ZSWIM6, ACTG1, CBFA2T2, ANKRD17, POU2F2, NT5C3A, ARF1, HSPA5, PAN3, ZMYM2, PMP22, RAD51B, UBR2, SAMD12, AP3B1, ARL6IP1, UBC,
TM9SF2, VDAC1, IFIH1, P4HB, VOPP1, TUFT1, ASH1L, GFPT1, GRIN2B, MBD5, DNAJC3, ARFGEF2, PRKCA, STAT3, MAP7, RABGAP1L, RPS24, STAU1, COG6, AHI1, ZNF609, RPL34, TAS2R14, GNAS, UBAP2
